Set: Juvenile Idiopathic Arthritis PBMC GSE79970
Species: Homo sapiens
Database: Enrichr library RNA-Seq Disease Gene and Drug Signatures from GEO
Study: GSE79970
Set type: genes differentially expressed between conditions of a GEO RNA-seq study
Resource: http://www.ncbi.nlm.nih.gov/geo/

Up-regulated or higher (495):
AC010970, ACTN1, ADAM28, ADGRE5, AFF1, AFF3, AFF4, AHR, AHSA2P, AKAP13, ALDH2, AMFR, AMPD2, ANKRD11, ANKRD36BP2, AP000769, APLP2, ARHGEF1, ARID1B, ARID5A, ARID5B, ARRB2, ARRDC2, ASAH1, ATF4,
ATF7IP, ATP2B1, ATXN7, B4GALT1, BACH1, BACH2, BANK1, BAZ2A, BCL11B, BCL2, BCL3, BCLAF1, BIRC3, BLK, BLOC1S6, BMP2K, BRD2, BTG1, BTG2, C1GALT1, C5AR1, C9orf72, CBX4, CCDC144A, CCDC50,
CCNL1, CCNT1, CCR7, CD14, CD163, CD19, CD22, CD300E, CD37, CD4, CD44, CD55, CD69, CD74, CD79A, CD83, CD93, CDKN1B, CELF2, CEMIP2, CH507-42P11, CHD1, CHD2, CHD7, CIITA,
CLK1, COL18A1, CPVL, CR1, CREB5, CREBBP, CREBRF, CRTC3, CSGALNACT1, CSRNP1, CST3, CXCR4, CYLD, CYTIP, DBNL, DCAF8, DDIT4, DDX17, DDX21, DDX3X, DDX6, DEFA1, DGKA, DGKD, DICER1,
DIP2A, DMXL2, DNAJB1, DNHD1, DUSP1, DUSP2, EDEM1, EEF2, EEIG1, EIF1, EIF2S3, EIF3C, EIF3E, EIF4A1, EIF4A2, EIF5, ENGASE, EP300, ERAP2, ETS1, EWSR1, FAU, FCAR, FCER2, FCHSD2,
FCMR, FCN1, FCRL1, FCRL2, FCRL3, FGL2, FKBP5, FLYWCH1, FOSB, FOSL2, FOXN3, FOXO1, FOXP1, FTH1, FURIN, FUS, G0S2, GADD45B, GAPDH, GGA2, GLUL, GPCPD1, GPX1, GRK3, GRN,
GSAP, H3-3B, HAPSTR1, HCG4P5, HECA, HERC2P2, HERPUD1, HIF1A, HIP1R, HIPK1, HIVEP2, HLA-DMA, HLA-DMB, HLA-DOA, HLA-DPA1, HLA-DPB1, HLA-DQB1, HLA-DRA, HLA-DRB3, HLA-DRB5, HNRNPA1, HNRNPA2B1, HNRNPDL, HNRNPH1, HNRNPH3,
HNRNPL, HSD17B11, HSH2D, ICOSLG, IFI44, IFI44L, IFITM2, IFNGR1, IGF1R, IGHD, IGHG1, IGHM, IGHV4-39, IGHV4-59, IGKC, IGKV3-20, IL4R, IL6ST, ILF3, INF2, IQSEC1, IRAK3, IRF1, IRF8, IRS2,
ITGA2B, ITGA6, ITPRIP, IVNS1ABP, JAK3, JCHAIN, JMJD1C, JOSD1, JUNB, JUND, JUP, KANSL1, KAT6A, KDM2A, KDM6B, KDM7A, KLF10, KLF3, KLF7, KMT2D, KYNU, LAPTM5, LEF1, LENG8, LGALS9,
LILRB3, LIMD2, LIMK2, LRP1, LRRC37A, LRRC37A2, LRRK1, LRRK2, LTA4H, LTB, LYZ, MAFB, MAN2B1, MAP3K1, MAP3K2, MAPK8IP3, MARF1, MCL1, MDM4, MED13L, MEF2C, MICAL3, MIDEAS, MIDN, MKNK2,
MLXIP, MRNIP, MS4A1, MT-ATP6, MT-ATP8, MT-CO1, MT-CO2, MT-CO3, MT-ND3, MT-ND4L, MTND2P28, MXD1, MYADM, MYL9, NAMPT, NAPSB, NBPF14, NBPF9, NCOA3, NFAM1, NFKB2, NFKBIA, NFKBIZ, NIBAN3, NKTR,
NLRP1, NLRP3, NOTCH2, NPIPA1, NPIPB3, NPIPB5, NR4A2, NSD3, NUMA1, NUP210, OBSCN, OGA, OGT, ORAI2, OSBPL8, P2RX5, PABPC1, PALM2AKAP2, PARP14, PASK, PAX5, PCED1B, PDE4B, PDE4D, PDE7A,
PDK1, PDPR, PELI1, PER1, PFKFB3, PHC3, PIK3IP1, PIK3R1, PIM2, PIM3, PLAUR, PLBD1, PLCG2, PLEKHA2, PLSCR1, PLXNB2, PNISR, PNRC1, PPIE, PPP1CB, PPP1R15A, PPT1, PRDM2, PRMT2, PRRC2C,
PSAP, PTMA, PTP4A1, PTPRE, QKI, R3HDM4, RAB31, RAB43, RABGGTB, RACK1, RALGPS2, RASGEF1B, RASGRP2, RBM25, RBM26, RBM38, RCAN3, REL, RERE, RGS2, RICTOR, RIN3, RNF149, RNF213, RP11-231C14,
RP11-294C11, RPL10, RPL10A, RPL12, RPL13, RPL13A, RPL14, RPL15, RPL17, RPL18, RPL18A, RPL19, RPL28, RPL29, RPL31, RPL36, RPL4, RPL5, RPL8, RPL9P8, RPLP2, RPS11, RPS15, RPS16, RPS18,
RPS19, RPS2, RPS20, RPS21, RPS23, RPS28, RPS3, RPS5, RPS6, RPS7, RPS9, RRP12, RUBCNL, SARAF, SAT1, SATB1, SCO2, SEL1L3, SEMA4B, SERINC5, SETD1B, SF1, SFPQ, SFT2D2, SGK1,
SH3BP2, SIDT2, SIGLEC1, SIPA1L1, SIRAL2, SLC12A6, SLC12A7, SLC25A6, SLC2A3, SLC43A2, SLC7A7, SMAP2, SMCHD1, SMG1P3, SNHG32, SNRK, SNRNP70, SNX29, SOCS3, SOD2, SP100, SPEN, SPOCK2, SPPL2B, SPTBN1,
SREBF1, SREBF2, SREK1, SRGN, SRRM2, SRSF10, SRSF11, SRSF5, SRSF6, SSH2, STAB1, STAT1, STK17B, STX11, STX7, SUSD6, TAOK1, TCF3, TCF4, TCF7, TENT5C, TET3, TFRC, THBS1, THEMIS2,
TKT, TLE3, TMC8, TMEM123, TMEM131L, TMEM170B, TMEM176B, TNFAIP2, TNFAIP3, TNFRSF13C, TNK2, TNRC6B, TP53INP1, TPT1, TRABD2A, TRAK1, TREM1, TRIB2, TRIM22, TRIM25, TRIM38, TSC22D3, TSPYL2, TXNDC5, TYMP,
U2AF1, UBALD2, UBE2D3, UBE2J1, USP15, USP32P1, VCAN, VIM, VSIR, WASF2, WASHC4, WDFY4, YPEL5, ZBTB18, ZEB2, ZFP36, ZFP36L2, ZNF394, ZNF516, ZSCAN18

Down-regulated or lower (491):
LLGL2, FMNL1, TSC22D1, DGKZ, IL16, TBX21, ITGB1, HLA-DRB4, MYL6, MARS1, MTND1P23, PTPRC, EVL, UNC13D, SYNE2, LFNG, RAB27A, RPLP1, TSPAN32, ADGRE2, MAP3K7CL, RAC2, ITGAL, PSMB8, OAZ1,
LILRA6, HBA2, SYTL1, CDC25B, STAT4, KCTD12, RUFY1, MT-ND5, HCK, ICAM3, MYO15B, HBB, EIF3F, ESYT1, PYGO2, TAP1, NCOR1, GNPTAB, CTSC, IL2RB, TAGAP, S100A8, CAPN2, STOM, ANXA1,
CEP250, ARHGAP30, CD226, NHERF1, BIN2, ADD3, VASH1, FGR, CRKL, IL2RG, NLRC3, CORO1A, LSP1, IGLC2, RAB37, ADGRG5, SLFN5, MTRNR2L1, ATP5F1A, APOBR, SLC35E2B, CD48, SELPLG, HSPA1A, MS4A7,
FCER1G, KLRD1, ITK, IQGAP1, GNLY, SYNE1, CXCR2, PTGES3, VASP, PXN, FBXW5, CAP1, SH3BP1, RHOB, NACA, APBB1IP, ECHDC2, MACF1, EHD1, ACAP1, CISH, KLF13, SPTAN1, YWHAQ, ACTG1,
SLAMF6, RPS6KA1, MYL12A, CTSD, TGFB1, COPB2, CDC42SE1, H2AC6, AP2M1, ATP5F1B, DUSP6, RP11-572P18, CHD3, TRPV2, RAB10, TMSB4X, ATP1A1, RPS27, ARAP1, RGS3, CD68, RASSF1, ESYT2, DYRK2, SASH3,
GIMAP4, ITGAX, HLA-B, ISY1-RAB43, IGHA2, PSD4, PPP1R18, ATP2B4, EMP3, GIMAP8, CD3D, RUNX3, CRIP1, ARHGAP25, MYBL1, FOS, FCRL6, RAB7A, GZMA, ARPC5, MTRNR2L8, CALM2, MAP7D1, TRDC, CAPZA1,
RALGDS, RANBP2, MNDA, PTP4A2, PLEK, ITGB2, TRGC1, GLIPR1, TRAC, LAT, GIMAP1, EFCAB14, F2R, MYO1F, ARCN1, CD247, HCLS1, MATK, SSBP4, FNBP1, KLF6, RPN2, ADCY7, RPL9, GNAS,
TES, RP11-705C15, TMBIM6, LCP1, CD96, KLRK1, DDX5, CXCR1, CYTH4, LPCAT1, GSTK1, RGS18, ITGAM, TPM3, CST7, ITGB7, RPS27A, USP32P2, RBL2, CTSW, TUBB1, RPS3A, LST1, DOK2, PTPRCAP,
TPR, RAP1GAP2, NBPF8, CD52, TXNIP, PGAM1, RPS24, PSTPIP1, TRAF3IP3, EIF4G2, APMAP, APOBEC3G, RPL27, DYNLL2, LGALS2, ANXA6, NFATC3, XRCC6, RPS4X, HBA1, AHNAK, LBH, SEC24C, PKN1, RAP1B,
RGS14, ZNF683, ATP8B2, ANXA5, PATL2, DOCK10, POLG, PTPN18, UBR4, IL32, PRF1, MT-CYB, S100A6, SNX20, CDC42, PLEC, HMGN4, PRR5L, FCGR3B, EIF4B, CEP78, EEF1A1, PPP1CA, MAPK1, HSP90AA1,
EPB41, MYO1G, MSN, MT-ND6, HOPX, LUC7L3, AP2B1, DENND2D, CD5, LCP2, LITAF, LPAR6, SLC40A1, RBM5, PLEKHO2, OPTN, CD300A, HP1BP3, PDIA3, WIPF1, GNG2, C16orf54, HSPH1, CTR9, FCGR3A,
TAGLN2, EIF4EBP2, SSBP3, CD8A, SYTL2, PIP4K2A, TUBA1B, HNRNPUL2, SYT11, FLNA, RHOC, CYFIP2, CDC42EP3, NBPF15, CIB1, ARL6IP5, RASAL3, CCM2, C11orf21, LDHA, EOMES, MTA2, LGALS1, CCT5, SUN2,
CLEC12A, RPL41, KLRF1, JAML, CD164, ACTN4, RPL7, SIPA1, CCT3, PAQR8, SH3BGRL3, CCT4, DOCK8, NCKAP1L, MT-ND2, BTN3A2, GIMAP7, PKM, RBM6, HLA-E, M6PR, FAM78A, IKZF3, NIBAN1, YWHAZ,
LASP1, GZMH, IGLV1-40, TUBB, CLIC1, ACTB, UCP2, SPON2, ERAP1, VAMP1, STK10, BTN3A1, SEC61A1, STING1, TRBC1, AP1S2, RESF1, HLA-A, ATM, ZNF217, PECAM1, CSK, AC004057, ZYX, FOLR3,
FGFR1OP2, WDR1, MYL12B, ZBTB38, RPL6, ST6GALNAC6, CAVIN2, YWHAB, AC012314, HLA-C, NBR1, RPL27A, CHD4, ITGA5, S100A11, NBEAL2, RPS14, PTPN4, PIEZO1, KLRB1, UBC, PPIA, STIP1, LYST, ARL4C,
RPL3, TGFBR3, ACTR3, CD53, GRAP2, TTC38, DIAPH1, TRAF1, RAB29, RIPOR2, MBP, SELL, S100A4, MTATP6P1, CD2, DYNC1H1, ABCA5, CALM1, GZMB, HNRNPF, CFL1, ZNF266, RNPEPL1, ATP5F1E, EHBP1L1,
PCM1, PFN1, GBP5, CX3CR1, PRKCH, JAK1, FGFBP2, UBB, SERPINA1, LAIR1, PSMB9, RASA3, INPP4A, ADAR, TUBA4A, SAMHD1, SPN, ARHGDIB, MT-ND1, WASH5P, APOBEC3C, CARD8, TNFSF10, MTRNR2L11, RSRP1,
TBC1D10C, HSPA8, IL7R, RPS26, BTN3A3, AKNA, EFHD2, MAT2B, EEF1G, NFATC2, RHOA, S100A9, CTC-575D19, CD99, TLN1, SAMD3, NKG7, GIMAP6, ACTR2, ARHGAP27, GVINP1, DHX9, TNFRSF1A, MSL1, ANXA2,
COL5A3, TRGC2, GAB3, VCL, CCDC88B, HLA-F, SHISA5, SNX18, XRCC5, RABGAP1L, CAPZB, WDR82, PLCB2, NFE2, CCL5, DAXX, C6orf62, CTSS, PYHIN1, PBXIP1, PTPN6, EPRS1, IGLC3, SLAMF7, IGHG2,
HLA-DRB1, PRKACB, RAB14, ZAP70, GOLGA8N, SKAP1, STK38, LCK, SIGLEC10, CD3E, HERC1, MTRNR2L12, ZNF276, PTGDR, TPP1, ADGRG1
